Gene set: Lin28B Let-7 Axis Myeloma GSE71100 1
Species: Homo sapiens
Database: Enrichr library RNAseq Automatic GEO Signatures Human
Study: GSE71100
Set type: genes differentially expressed between conditions of a GEO RNA-seq study

Up-regulated or higher (250):
MYOM2, NCAM1, H2AC25, ZXDB, MDM2, H1-2, RC3H1, CSAD, MAN2A1, SFXN3, ADA2, SLC2A11, GPR35, ITGA2, ACOXL, FOXO3, ATF6, KCTD21, SLC16A14, H2BC21, EDNRB, CASZ1, H2BC8, BACH2, RP11-38O23.4,
LILRB1, IRS1, GLCCI1, DPF3, TBC1D3L, CREB3L2, HDAC9, IKZF2, FRG1BP, TP53INP1, CCPG1, MAN1C1, SDHAP2, LBH, FRMD6, TMEM198B, SLAMF7, CTNS, SCPEP1, ACVR1B, KLHL24, CTSO, GNE, RNF103, H2AC6,
ABTB1, KCNN3, MXD4, SAMD8, FAM114A1, HELZ2, TOM1, ATM, SHROOM3, BCLAF3, DNASE1, FRMPD3, ZMAT3, CD28, OPTN, TMUB2, MYO1E, DISP3, ARHGAP21, FAT1, TFEB, STON2, JAKMIP3, PGGHG, PROX1,
RRBP1, SLC48A1, AMER2, VCL, PTPRF, FAR2P1, ZBTB40, KLLN, ITGB5, GAS6, ZNF425, GOLGA4, WNT5B, FUCA1, H4C16, INPP5F, HBP1, FTL, MAF, ZXDA, SGIP1, H2BC12, CYB561, PLEC, GUCY1A1,
HEXA, ADCY1, SIAE, GPR4, NIBAN1, SSTR2, FBH1, ENTPD4, KITLG, ARRDC3, OBSCN, PHLDA1, ZNF385D, TMC6, LIX1, GLRX, CFH, AMPD1, MVP, MGAT3, CRIM1, GABBR2, LRAT, AXL, MX1,
AFF1, P2RX1, BTN3A1, MYBPC2, CPS1, MCOLN1, SIDT1, MFN1, TMEM108, TPRG1L, GAB1, ST3GAL6, ACVR2A, IFT27, FLCN, HMOX1, COL24A1, TCTA, SCN3A, LRP10, KLC2, SHFL, FAM117A, KLF6, LY9,
ZNF776, LIN7A, DSG2, PLXNA3, SLC12A4, P4HA2, RUNX1, RETSAT, HEATR5A, ARHGAP9, SUCO, NRBP2, EFR3B, PDE4DIP, ENAM, SORCS1, ZNF365, TXNIP, KCNS3, HEG1, SLC27A1, TRIM13, PKP2, NLRP1, PIP5K1B,
SPIN3, NDRG1, CRB1, PIK3IP1, H3C15, H4C8, AKAP11, ABCA2, CDKN1A, SLC43A2, KIFC2, TNFRSF10D, ATP8A2, HYI, TGFA, MMP24OS, DLG1, GOLM2, IL6ST, CCL3, MACROD2, BTG2, EGR1, KANK1, YPEL3,
PECAM1, CMAHP, SETX, DUSP5, TMEM59, UTP11, NQO1, HGSNAT, TNFRSF14, CHST15, RUNX2, CYB5R3, RP11-154D6.2, HEPACAM, MAST3, PDGFA, TNFRSF17, ADGRG1, H2AC11, H3C14, ITM2C, TPST2, NAV2, AC004813.1, ZBTB38,
PTK2B, CDC42EP3, STAT2, MYO10, ARRDC4, ARID5B, CYP4F11, CXXC4, ABI3BP, CFHR1, LEPROT, TBC1D17, FTH1, AL590235.1, ABTB2, SIRT2, SQSTM1, TAS1R3, TSPYL1, NPTXR, PRSS23, RP11-98J23.2, CALCOCO2, ITGA6, YPEL5

Down-regulated or lower (250):
ALYREF, ANLN, ANP32E, AQP3, ARHGAP11A, ARID3A, ARID3B, ASF1B, ATAD2, AURKA, AURKB, BIVM-ERCC5, BUB1, BUB1B, C19orf48P, C21orf58, C4orf46, C9orf40, CBX5, CCNA2, CCNB1, CCND1, CCNF, CDC20, CDC25A,
CDC45, CDC6, CDCA2, CDCA4, CDCA5, CDCA8, CDT1, CENPE, CENPM, CEP55, CHAF1A, CIP2A, CIROZ, CIT, CKS1B, CKS2, CLN6, COL6A3, CSE1L, CSK, CTD-2207O23.3, CTDSP2, DARS2, DBF4, DBN1,
DCAF7, DDN, DDX11, DDX39A, DEK, DHFR, DHRS2, DIAPH3, DLC1, DLGAP5, DNMT1, DNMT3B, DTL, DUT, DYNC2I2, E2F2, E2F8, ELOVL6, ENO3, ESPL1, EXO1, EZH2, FANCD2, FANCI, FASN,
FBL, FBXO5, FEN1, FLNB, FOXM1, GATAD2A, GEMIN5, GMNN, GTSE1, H2AX, H2AZ1, HASPIN, HIC1, HJURP, HMGA1, HMGB1, HMGB2, HMGN2, HNRNPUL1, HPDL, HSPA8, HSPA9, IGSF10, IKZF1, IL21R,
INCENP, IQGAP3, ITGA4, JAG1, KCTD12, KDM1A, KIF11, KIF14, KIF15, KIF20A, KIF21B, KIF22, KIF2C, KIF4A, KIFC1, KNTC1, KPNA2, KPNB1, KRT8, LIG1, LIN28B, LMNB1, LPCAT1, MAD2L1, MARCKSL1,
MCM10, MCM2, MCM3, MCM4, MCM5, MCM6, MCM7, MCM8, MDK, MELK, MKI67, MTFP1, MYBL2, MYC, MZT2A, NAP1L1, NASP, NCAPD2, NCAPD3, NCAPG, NCAPG2, NCAPH, NDC1, NDC80, NME2,
NME4, NOLC1, NSD2, NUCKS1, NUF2, NUP210, NUSAP1, OLFML3, ORC1, OXCT1, PA2G4, PBK, PCNA, PEBP1, PFAS, PHB1, PHGDH, PIM1, PKMYT1, PLK1, POLA1, POLA2, POLD1, POLE, PPP1R10,
PRC1, PRKDC, PSIP1, PTPRN2, PUDP, RACGAP1, RAD51, RAD51AP1, RAD54L, RANBP1, RBM3, RCC1, RCC2, RCSD1, RECQL4, RFC2, RFC5, RFWD3, RNASEH2A, RNF145, RNF26, RRM1, RRM2, RUMY2, SAE1,
SASS6, SHCBP1, SHMT2, SKA3, SLC20A1, SLC25A10, SLC43A3, SLC7A5, SMC1A, SMC2, SMC4, SNRNP25, SPAG5, SRSF3, SSRP1, SSX1, STMN1, STS, SUV39H1, SUZ12, TBC1D5, TCF19, TEX19, TGIF2, TICRR,
TIMELESS, TIMP3, TJP2, TK1, TKTL1, TMEM106C, TMPO, TNFAIP2, TNFRSF8, TOP2A, TOPBP1, TPX2, TRIP13, TTLL4, TUBA1B, TUBA3C, TUBB, UBE2C, UHRF1, WDHD1, WDR5, XRCC3, ZMYM3, ZNHIT2, ZWINT
